Set: GSE89018_11_v_14_cry2_mouse
Species: Mus musculus (genes given as human orthologs)
Database: Harmonizome dataset RummaGEO Gene Perturbation Signatures
Description: r143 wildtype mouse embryonic fibroblast hours dexamethasone 16 vs r143 cry2 knockout mouse embryonic fibroblast hours dexamethasone (RummaGEO, )
Study: GSE89018
Link: https://rummageo.com/term-search?q=GSE89018
Set type: gene perturbation
Association: gene-gene perturbation associations by differential expression of genes across RNA-seq samples from NCBI GEO
Measurement: gene expression by RNA-seq

Increased expression (665):
ACACA, ACKR3, ACP6, ACSF2, ACSL3, ACTG2, ADAMTS4, ADAMTS5, ADAMTS7, ADAMTS9, ADGRA2, ADGRL1, ADH7, ADSL, AGGF1, AGRN, AHCY, AIF1L, AK5, ALMS1, AMER2, AMOT, ANK3, ANLN, ANO3,
ANTXR1, AP2M1, APOBEC3H, ARAP2, ARHGAP11A, ARHGAP36, ARID1A, ARID2, ARNT2, ARSI, ASH2L, ASPM, ATAD2, ATAD5, ATM, AURKA, B3GNT5, BARD1, BBX, BCL2, BCL9, BDH1, BDKRB2, BIRC5, BLM,
BMP4, BORA, BRCA1, BRCA2, BRIP1, BST1, BUB1, BUB1B, C6orf132, CACNA1C, CACNA1G, CACNA1H, CAMK2A, CARD10, CASP3, CASP7, CBX1, CBX3, CBX5, CCDC34, CCDC77, CCL17, CCNA2, CCNB1, CCND2,
CCNJL, CD200, CDC25C, CDC45, CDC6, CDCA3, CDCA5, CDCA8, CDH3, CDK1, CDK4, CDK5RAP2, CDON, CDS1, CELSR2, CEMIP, CENPA, CENPE, CENPF, CENPI, CENPP, CENPU, CEP128, CEP192, CEP295,
CEP55, CFTR, CHAF1B, CHEK1, CHRDL1, CHST2, CIP2A, CIT, CKAP2, CKAP2L, CKAP5, CKB, CKS1B, CLCN5, CLMN, CLSPN, CLSTN1, CMKLR1, CNKSR3, CNTRL, CNTROB, COBL, COL19A1, COL2A1, COL4A4,
COL4A6, COL7A1, COTL1, CPN1, CRMP1, CSE1L, CSNK1E, CSRNP2, CSTF2, CTC1, CTCF, CTHRC1, CTNND2, CTPS1, CUL7, CX3CL1, CXADR, CYLD, CYP39A1, CYSLTR1, DAB2, DACH1, DAPK1, DBF4, DCAKD,
DCHS1, DCK, DCLK1, DCLK3, DCLRE1A, DCPS, DDAH2, DDIAS, DDX11, DDX39B, DDX52, DEK, DEPDC1, DGLUCY, DHCR7, DHFR, DIAPH3, DIP2B, DKC1, DKK3, DLGAP5, DMRTA2, DNMT1, DPYSL4, DROSHA,
DTL, DTX4, DUSP14, EBF2, ECT2, EFTUD2, EIF4B, ELFN1, EPB41, EPB41L4A, EPN3, EPOR, ESCO2, ESPL1, EVC, EWSR1, EXOSC2, EYA1, EYA4, EZH2, EZR, F2RL1, FADS1, FADS2, FAM124A,
FAM124B, FAM43A, FANCB, FANCD2, FANCI, FBL, FBLN1, FBN2, FIGNL1, FKBP4, FLRT3, FLT1, FMR1, FNDC7, FOXM1, FOXN3, FOXQ1, FST, FZD3, FZD6, G3BP1, GAB1, GAS2L3, GATA6, GBX2,
GEN1, GJA1, GJD3, GLIS3, GMNN, GOLM2, GPC3, GPRC5C, GPSM2, GRB10, GRHL3, GRK3, GRWD1, GSE1, GSTCD, GTSE1, GYPC, H1-1, H1-10, H2AC20, H2AX, H2AZ1, H3C1, H3C13, HAT1,
HAUS6, HCAR1, HEG1, HELLS, HIRIP3, HIVEP3, HJURP, HMGB1, HMGB2, HMGB3, HMGN1, HMGN2, HMMR, HNRNPA1, HNRNPAB, HPF1, HSPA1A, HSPB2, HUNK, ID1, IDH2, IGFBP2, IGFBP4, IKZF2, ILF2,
ILF3, INTS7, IPO11, IQGAP3, IRS1, ITGB3, JAG1, JAK3, KARS1, KAT2A, KAZN, KCTD12, KCTD8, KDM1A, KIAA1671, KIF11, KIF14, KIF15, KIF20A, KIF22, KIF23, KIF2C, KIF4A, KLF5, KLHL23,
KNL1, KNSTRN, KNTC1, KPNA2, KRT19, LAD1, LDHB, LDLRAD3, LGALS9, LHFPL2, LIG1, LIMCH1, LMNB1, LMO1, LMO7, LRP2, LRRC17, LRRC42, LSM6, LSP1, LYAR, MAD2L1, MAMLD1, MAP3K20, MAPK4,
MARCKSL1, MASTL, MATCAP1, MBOAT2, MCM2, MCM3, MCM4, MCM5, MCM6, MCM7, MDC1, ME2, MEGF6, MEGF9, MELK, MEOX1, MEST, METTL14, MEX3A, MEX3B, MFAP2, MIS18BP1, MKI67, MME, MMS22L,
MPG, MPHOSPH9, MRPS6, MSH2, MSH6, MTBP, MVD, MXD3, MYCN, MYO18A, MYO18B, MYO1B, N4BP2, NAA10, NASP, NCAPD2, NCAPD3, NCAPG, NCAPG2, NCAPH, NDC1, NDC80, NEIL3, NETO2, NFIB,
NIPAL4, NLRC3, NOG, NONO, NOP56, NOTCH1, NPNT, NREP, NRGN, NSD2, NSG1, NSMCE2, NT5DC2, NTN3, NUDCD2, NUF2, NUP155, NUP160, NUP188, NUP205, NUP93, NUSAP1, OPN4, ORC6, OSBPL3,
P2RX7, PAG1, PALD1, PARD3, PARP1, PAX8, PBK, PCDHA9, PCLAF, PCYT1B, PDE10A, PDE5A, PDGFD, PDLIM4, PDPN, PDPR, PDZD4, PERP, PHF14, PHF5A, PHLDB1, PHYHIP, PID1, PIK3C2B, PIK3R3,
PIMREG, PITX2, PKDCC, PKN3, PKP2, PLEKHH2, PLK1, PLK4, PLPBP, PLPP3, PLS1, POLA1, POLE, POLQ, POPDC1, PRC1, PRDM16, PRICKLE1, PRIM1, PRKD3, PRKDC, PRMT1, PRPF31, PRR11, PRR5,
PSCA, PSIP1, PSMC3IP, PSRC1, PTGIS, PTK7, PTMA, PTPN13, PTPRS, PTPRZ1, PUS10, PUS7L, PXDN, PYGB, PYGO1, RAB27A, RACGAP1, RAD18, RAD21, RAD51, RAD51AP1, RAD54L, RANBP1, RANBP17, RANGAP1,
RASA3, RASL12, RASSF2, RBBP4, RBL1, RBM15, RBM20, RBM38, RBMX2, RCC1, REEP1, RETREG1, RFC3, RFC4, RFC5, RFWD3, RFX7, RGS17, RICTOR, RIF1, RIMS2, RIPK4, RNF157, RNF43, ROR2,
RPA1, RPS6KA1, RPS7, RRM1, RRM2, RRS1, RTEL1, RTN1, RTTN, RYR3, SBSN, SCAF11, SCARA3, SDC1, SEC16B, SEMA3E, SENP1, SEPTIN6, SERPINE2, SET, SF1, SF3A3, SGO1, SGO2, SH3BGR,
SH3BP5, SHANK3, SHCBP1, SHROOM4, SINHCAF, SIPA1L1, SIVA1, SKA3, SKP2, SLC12A2, SLC12A7, SLC16A7, SLC20A2, SLC22A23, SLC38A1, SLC38A4, SLC43A1, SLC43A3, SLC6A17, SLCO4A1, SLF2, SLTM, SMARCC1, SMC2, SMC4,
SMCHD1, SMIM3, SMTN, SNN, SNRPD1, SNTG1, SOBP, SORCS2, SOX11, SPACA1, SPAG5, SPC25, SPDL1, SPINK2, SREBF2, SRSF1, SRSF2, SRSF3, SRSF4, SRSF7, SSBP3, SSRP1, ST13, ST6GAL1, ST8SIA2,
STC2, STIL, STMN1, STMN2, STOML2, SUPT16H, SUZ12, SYNE2, SYNE3, SYT11, TACC3, TAF1D, TAF2, TASP1, TBC1D9, TCAF1, TCEAL3, TCERG1, TCOF1, TEAD2, TENM3, TET1, TFCP2L1, TFDP1, TFPI,
TFRC, TGIF2, THRB, THSD4, TIAM1, TICRR, TIPIN, TMEFF1, TMEM132A, TMEM132E, TMEM171, TMEM267, TMEM98, TMOD2, TMPO, TNFAIP3, TNMD, TOP2A, TOPBP1, TPX2, TRA2B, TRIM59, TRIP13, TSC22D1, TSLP,
TSPAN12, TTC3, TUBA1B, TYMS, UBE2C, UBTF, UHRF1, UMPS, UNC13C, URB2, USP1, VANGL2, VIT, WDR62, WEE1, WNT16, WNT5B, WSCD2, XNDC1N, XRCC6, XRN2, YEATS2, ZBTB7C, ZC3H7B, ZDHHC15,
ZDHHC18, ZFP57, ZIC1, ZIC2, ZIC5, ZMYM3, ZNF22, ZNF326, ZNF518B, ZNF618, ZNF622, ZNF703, ZNF704, ZRANB3, ZWILCH

Decreased expression (762):
ABCA5 ACTA1 ACTR2 ADAMTS10 ADAMTS12 ADAMTS2 ADAMTSL4 ADAP2 ADCY1 ADCY2 ADCY5 ADIPOR1 ADM AEBP1 AFAP1 AGPAT3 AK1 AKIRIN1 ALCAM ALDH1L2 ALDH6A1 AMOTL1 ANG ANXA1 ANXA5
ANXA7 AP3B1 AP3D1 AP3S1 APBB1IP APBB2 APH1A AQP1 ARFGEF1 ARFGEF2 ARHGAP10 ARHGAP22 ARHGEF12 ARL6IP5 ARL8A ARPC2 ARPC4 ARRDC1 ASAH1 ASPN ATF5 ATF6 ATG12 ATOSB ATP10A
ATP2A3 ATP5F1B ATP6V0B ATP6V0C ATP6V1E1 ATP6V1G1 ATP6V1H ATP8B2 ATRN AXL B4GALT1 BAZ2A BCAM BCL2L2 BCORL1 BGN BICD2 BID BLCAP BLTP3B BMP8B BMPER BNIP3 BPGM BROX
BTG1 C1orf54 C1QTNF5 C5orf15 CAB39 CACNG7 CADM4 CALM1 CALR CALU CAMK2D CAMTA2 CAP1 CAPN2 CAPNS1 CARD19 CASQ2 CAVIN1 CCDC149 CCDC6 CCDC80 CCDC88C CCN5 CD164 CD248
CD63 CD9 CDC42BPA CDK14 CDK5R1 CDKN1C CDKN2B CDO1 CDS2 CELF2 CEMIP2 CEP170B CFLAR CGREF1 CHMP3 CHP1 CHPF2 CHST3 CKAP4 CLEC14A CLIC4 CNN2 CNOT12 CNRIP1 COL10A1
COL12A1 COL14A1 COL1A1 COL1A2 COL3A1 COL4A1 COL4A2 COL5A1 COL5A2 COPS9 COXFA4L2 CPEB1 CPEB2 CPEB4 CPNE2 CPNE3 CPT1A CRABP1 CRAT CREB3 CREB3L2 CREBRF CRIM1 CRIP1 CRIP2
CRY1 CRYBG3 CSF1 CSNK1G1 CSPG4 CSRP2 CTDSP2 CTSL CTTN CUEDC1 CYB5A CYB5R1 CYTH3 DACT3 DAG1 DAP DCAF5 DCAF6 DCUN1D3 DDR2 DEGS1 DESI2 DIP2A DLG4 DLG5
DMXL2 DNAAF9 DNAJB14 DNAJB9 DNAJC10 DNAJC3 DOK1 DOP1B DPP7 DRAM2 DSE DST DSTYK DUSP4 DYNLT3 DYSF EBF1 EBF4 ECE1 ECM1 EDEM3 EEF2K EFEMP1 EHD3 EIF3J
EMC7 EML1 EML2 EMP1 EMP2 ENDOD1 ENG ENO3 ENPP5 ENTPD5 ENTREP3 EPB41L1 EPB41L3 EPHA3 EPHB3 EPS8 EPS8L2 ERLN ERN1 ERO1A ESD ESRP2 ESYT1 ESYT2 EXTL3
F11R FABP4 FADS3 FAH FAM117B FAM20B FAM3A FAM8A1 FBLN5 FBN1 FBXL20 FEZ1 FGF2 FHIP1A FHIP2A FHL5 FIBIN FKBP10 FKBP1A FKBP9 FLII FLRT2 FMO3 FMOD FN1
FOXL1 FOXS1 FRK FRS2 FSTL3 FTH1 FTL GAB2 GABARAP GABARAPL1 GALNT1 GARRE1 GATA2 GATA3 GHITM GINM1 GIPC2 GJA3 GNAQ GNB1 GNG12 GNG2 GNS GPATCH2 GPR176
GPX3 GPX8 GREM2 GSTO1 GULP1 HABP4 HDAC4 HDLBP HDX HERPUD2 HID1 HIP1 HIPK1 HIPK2 HIPK3 HIVEP1 HK1 HM13 HMBOX1 HOXA7 HOXB9 HOXC13 HOXC4 HOXC5 HOXC6
HOXC8 HOXC9 HR HSPB7 HSPB8 IARS2 IFNGR2 IGF1R IGFBP6 IGSF11 IKBKG INPP5A IQGAP1 IRX2 ISCU ITGA11 ITGA7 ITGA8 ITGA9 ITGAV ITGB1 ITGBL1 ITM2B ITM2C ITPRID2
ITPRIP ITPRIPL2 JADE1 JAM2 JCAD KALRN KCNA5 KCNAB1 KCNF1 KCNJ15 KDELR1 KDSR KIDINS220 KIF1A KIF1C KIF21B KIF3B KIF5B KLHL30 LAMC1 LAMP1 LAMP2 LAPTM4B LAYN LGALS3
LGALSL LIMS2 LMBRD1 LOX LOXL1 LOXL3 LOXL4 LRIG1 LRP1 LRRC27 LRRC4C LRRC58 LTBP1 LTBP3 LUZP1 LXN LYST MAN2B2 MANF MAOB MAP1LC3B MAP3K5 MAP3K6 MAP4 MAP4K4
MAP6 MAPK13 MAPKAPK3 MAPRE3 MARCHF8 MARK1 MARK4 MARVELD1 MASP1 MBNL1 MBNL2 MCAM MCFD2 MED13L MEF2D MERTK MFAP3L MFAP5 MFSD11 MGST3 MIA3 MINDY2 MMP14 MOB3A MOGAT2
MON2 MPP7 MROH1 MSRB3 MTHFR MXD4 MXRA8 MYADM MYL6 MYLK MYO1C MYO1D MYO1E MYORG NAB2 NARF NBEAL1 NBL1 NBR1 NCOA4 NDFIP2 NDN NDRG4 NDUFA7 NECTIN1
NECTIN3 NEDD9 NEK7 NEK9 NEO1 NFE2L1 NFE2L2 NGF NHS NIBAN1 NIBAN2 NID1 NID2 NOTCH3 NOTCH4 NOX4 NPC1 NPTN NR2F2 NRIP3 NRN1 NRP1 NUCB2 NUDT4 NUMB
NUPR1 NUS1 NUTF2 NXPH4 OAF OAZ2 OLFML2B ORAI2 ORMDL2 OSBPL5 OSTF1 P2RX4 P2RY6 P3H3 P4HA1 PACS2 PAK1 PAPPA PAPSS2 PARP3 PAX1 PBX1 PCDH1 PCDH11X PCOLCE
PCYOX1 PDE2A PDE3A PDGFA PDGFRB PDK4 PDLIM1 PDRG1 PEA15 PEAK1 PEAR1 PEDS1 PELI2 PFKP PHLDB2 PI15 PIK3R1 PITPNA PKD1 PLA2R1 PLAC9 PLCL1 PLCXD2 PLD3 PLEK
PLEKHB2 PLEKHG1 PLOD2 PMAIP1 PMP22 PNP PODN POFUT2 PON3 POSTN PPM1E PPME1 PPP3R1 PRAG1 PRDX5 PRELP PREX2 PRKAB2 PRKACB PRKAR1B PRR5L PRSS23 PRUNE2 PSAP PSMB5
PSMD5 PTGFRN PTK2B PTN PTPRB PTTG1IP PURA QSOX1 RAB10 RAB21 RAB31 RAB3IP RAB5B RAB7A RABIF RALB RAMP1 RAP1GAP2 RASA4 RASGRP1 RASSF3 RASSF8 RBMS3 RBPMS2 RCOR3
REEP3 RELT RET RFLNB RFTN1 RGMB RGS5 RHBDD1 RHBDL1 RHEB RHOA RHOC RHOJ RIC8A RIOK3 RIPK3 RMND5A RNASE4 RNF128 RNF13 RNF141 RNF150 RNF41 RNF6 RO60
ROCK2 ROR1 RPL3 RPS27A RPS6KA2 RPS6KC1 RRAGC RRAS RSPO3 RTRAF RUSC1 RXFP3 RXRA RXYLT1 S100A13 SACK1G SACK1H SAMD4A SAMD8 SAR1A SARAF SASH1 SCLY SCP2 SCRN1
SECISBP2L SEL1L SELENOF SELENOM SELP SEPTIN8 SEPTIN9 SERINC1 SERINC3 SERPINF1 SETD7 SGCD SGCE SH3BP4 SH3GLB1 SHMT2 SIX4 SLC17A9 SLC18A1 SLC1A4 SLC26A1 SLC29A3 SLC2A10 SLC2A13 SLC30A7
SLC30A9 SLC35F5 SLC35H1 SLC38A10 SLC39A14 SLC41A2 SLC45A3 SLC6A6 SLC6A8 SLC7A3 SLC7A7 SLC9A6 SMOC1 SMPD1 SNAP23 SNAP29 SNED1 SNRPN SNTA1 SNX1 SNX18 SNX9 SOCS5 SPARC SPRED3
SPSB1 SPTBN1 SQSTM1 SRP9 SRRM4 ST3GAL5 STAT6 STEAP2 STIM1 STING1 STK40 STON1 STX2 STX7 SUN1 SUOX SUSD2 SUSD5 SUSD6 SVIL SYNC SYNPO2 TAOK3 TBC1D20 TBCEL
TBX1 TBX20 TCEAL9 TGFB2 TGM2 THBS1 THRA THY1 TIMM17A TIMP2 TJP2 TLN2 TLR5 TM4SF1 TMBIM1 TMCC3 TMED5 TMED9 TMEM119 TMEM127 TMEM131 TMEM151A TMEM181 TMEM214 TMEM252
TMEM254 TMEM33 TMEM50A TMEM88 TMTC1 TNC TNFRSF1B TNNI3K TNRC18 TNS3 TOM1L1 TOR1AIP2 TOR3A TP53INP2 TPM4 TPP1 TPRG1L TRAK2 TRAM2 TRIP12 TSC22D3 TSPAN31 TSPYL1 TTLL7 TUBB2A
TWIST2 TXNIP UBE2F UBE2G2 UBE2V1 UBXN4 UCHL1 UHMK1 ULBP1 UNC50 USP5 UTRN VIM VLDLR VPS26A VPS53 WDR1 WIPI1 WLS WWP1 WWP2 XK XPR1 ZBTB16 ZBTB38
ZBTB4 ZBTB47 ZBTB7A ZC2HC1A ZDHHC2 ZEB2 ZFAND3 ZFC3H1 ZFHX4 ZNF182 ZNF521 ZSWIM6
